CPC006 SKMEL28 6H-ct-200783-10.0
Homo sapiens, Enrichr library LINCS L1000 Chem Pert

Set type: genes differentially expressed after treatment with a drug or compound
Resource: https://clue.io/

Up-regulated or higher (135):
- ABCA5 (ATP binding cassette subfamily A member 5)
- ABHD5 (abhydrolase domain containing 5, lysophosphatidic acid acyltransferase)
- ABI2 (abl interactor 2)
- ACADL (acyl-CoA dehydrogenase long chain)
- ADCY2 (adenylate cyclase 2)
- AGO2 (argonaute RISC catalytic component 2)
- AKT3 (AKT serine/threonine kinase 3)
- ALG12 (ALG12 alpha-1,6-mannosyltransferase)
- ALPG (alkaline phosphatase, germ cell)
- AMDHD2 (amidohydrolase domain containing 2)
- ANK1 (ankyrin 1)
- ANKRD36BP2 (ankyrin repeat domain 36B pseudogene 2)
- ARAP2 (ArfGAP with RhoGAP domain, ankyrin repeat and PH domain 2)
- ARSD (arylsulfatase D)
- ATN1 (atrophin 1)
- ATP2A3 (ATPase sarcoplasmic/endoplasmic reticulum Ca2+ transporting 3)
- ATP2B2 (ATPase plasma membrane Ca2+ transporting 2)
- ATP6V0A1 (ATPase H+ transporting V0 subunit a1)
- AVEN (apoptosis and caspase activation inhibitor)
- BBX (BBX high mobility group box domain containing)
- BMAL1 (basic helix-loop-helix ARNT like 1)
- BTBD3 (BTB domain containing 3)
- BTF3P11 (basic transcription factor 3 pseudogene 11)
- C11orf71 (chromosome 11 open reading frame 71)
- C5 (complement C5)
- C6orf62 (chromosome 6 open reading frame 62)
- CALU (calumenin)
- CASC3 (CASC3 exon junction complex subunit)
- CAT (catalase)
- CCDC25 (coiled-coil domain containing 25)
- CCDC59 (coiled-coil domain containing 59)
- CCDC81 (coiled-coil domain containing 81)
- CCDC91 (coiled-coil domain containing 91)
- CD44 (CD44 molecule (IN blood group))
- CD93 (CD93 molecule)
- CDC14A (cell division cycle 14A)
- CDH3 (cadherin 3)
- CEP85 (centrosomal protein 85)
- CHD3 (chromodomain helicase DNA binding protein 3)
- CLEC16A (C-type lectin domain containing 16A)
- CNOT3 (CCR4-NOT transcription complex subunit 3)
- CNOT8 (CCR4-NOT transcription complex subunit 8)
- CYP51A1 (cytochrome P450 family 51 subfamily A member 1)
- DCUN1D4 (defective in cullin neddylation 1 domain containing 4)
- DGKE (diacylglycerol kinase epsilon)
- DICER1 (dicer 1, ribonuclease III)
- DKFZP434A062 (uncharacterized LOC26102)
- DNAJC9 (DnaJ heat shock protein family (Hsp40) member C9)
- DNASE2 (deoxyribonuclease 2, lysosomal)
- DSP (desmoplakin)
- DTNA (dystrobrevin alpha)
- EED (embryonic ectoderm development)
- ELK4 (ETS transcription factor ELK4)
- ERG (ETS transcription factor ERG)
- ETF1 (eukaryotic translation termination factor 1)
- FERMT2 (FERM domain containing kindlin 2)
- FOXC2 (forkhead box C2)
- FOXM1 (forkhead box M1)
- FPGS (folylpolyglutamate synthase)
- GINS3 (GINS complex subunit 3)
- GPR22 (G protein-coupled receptor 22)
- GTF2H2B (general transcription factor IIH subunit 2B (pseudogene))
- H2AC11 (H2A clustered histone 11)
- H4C4 (H4 clustered histone 4)
- HAUS5 (HAUS augmin like complex subunit 5)
- HEMK1 (HemK methyltransferase 1, mitochondrial release factors N(5)-glutamine)
- HERC6 (HECT and RLD domain containing E3 ubiquitin protein ligase family member 6)
- HNMT (histamine N-methyltransferase)
- HSP90B1 (heat shock protein 90 beta family member 1)
- HSPG2 (heparan sulfate proteoglycan 2)
- HSPH1 (heat shock protein family H (Hsp110) member 1)
- HUNK (hormonally up-regulated Neu-associated kinase)
- HUS1 (HUS1 checkpoint clamp component)
- ICE1 (interactor of little elongation complex ELL subunit 1)
- IDS (iduronate 2-sulfatase)
- IFI44L (interferon induced protein 44 like)
- IFNA14 (interferon alpha 14)
- IFT81 (intraflagellar transport 81)
- IGFBP1 (insulin like growth factor binding protein 1)
- IGHM (immunoglobulin heavy constant mu)
- INTS9 (integrator complex subunit 9)
- INVS (inversin)
- ITGB4 (integrin subunit beta 4)
- ITGB5 (integrin subunit beta 5)
- ITGB6 (integrin subunit beta 6)
- ITPR3 (inositol 1,4,5-trisphosphate receptor type 3)
- ITSN1 (intersectin 1)
- KAT7 (lysine acetyltransferase 7)
- KATNA1 (katanin catalytic subunit A1)
- KCND3 (potassium voltage-gated channel subfamily D member 3)
- KCNK10 (potassium two pore domain channel subfamily K member 10)
- KDM4C (lysine demethylase 4C)
- KHDRBS3 (KH RNA binding domain containing, signal transduction associated 3)
- KLHL26 (kelch like family member 26)
- LAP3 (leucine aminopeptidase 3)
- LHCGR (luteinizing hormone/choriogonadotropin receptor)
- LIMCH1 (LIM and calponin homology domains 1)
- LRRC14 (leucine rich repeat containing 14)
- MELK (maternal embryonic leucine zipper kinase)
- NFIB (nuclear factor I B)
- NOX4 (NADPH oxidase 4)
- NOX5 (NADPH oxidase 5)
- NPAS1 (neuronal PAS domain protein 1)
- NPHP4 (nephrocystin 4)
- NR0B1 (nuclear receptor subfamily 0 group B member 1)
- NR0B2 (nuclear receptor subfamily 0 group B member 2)
- NR4A2 (nuclear receptor subfamily 4 group A member 2)
- ODR4 (odr-4 GPCR localization factor homolog)
- P4HA2 (prolyl 4-hydroxylase subunit alpha 2)
- PHGDH (phosphoglycerate dehydrogenase)
- PNMA2 (PNMA family member 2)
- PRCP (prolylcarboxypeptidase)
- PRPF18 (pre-mRNA processing factor 18)
- PRY (PTPN13 like Y-linked)
- PTK2B (protein tyrosine kinase 2 beta)
- PTMA (prothymosin alpha)
- RBFOX1 (RNA binding fox-1 homolog 1)
- RNF34 (ring finger protein 34)
- RRN3 (RNA polymerase I transcription factor RRN3)
- SLC14A2 (solute carrier family 14 member 2)
- TADA3 (transcriptional adaptor 3)
- TBC1D1 (TBC1 domain family member 1)
- TCFL5 (transcription factor like 5)
- TMEM267 (transmembrane protein 267)
- UBE2C (ubiquitin conjugating enzyme E2 C)
- UTP14A (UTP14A small subunit processome component)
- WASHC3 (WASH complex subunit 3)
- WASHC4 (WASH complex subunit 4)
- XK (X-linked Kx blood group antigen, Kell and VPS13A binding protein)
- YRDC (yrdC N6-threonylcarbamoyltransferase domain containing)
- ZNF10 (zinc finger protein 10)
- ZNF787 (zinc finger protein 787)
- ZNF79 (zinc finger protein 79)
- ZNHIT3 (zinc finger HIT-type containing 3)
- ZNHIT6 (zinc finger HIT-type containing 6)

Down-regulated or lower (49):
ABCG1 ACHE ADAMTS7 AGK AKR1C1 API5 AQP1 ARHGEF17 ATP2C1 ATP8B3 ATP9A B4GALT7 BNIP3L BUB1 CALU CAPRIN2 CIB2 CREBZF CRYGA CTTN CUL5 CYP2A7 CYP3A43 DDR2 DHRS2
DNAJC4 DSCR4 FKBP4 FYN GATA3 GRM1 HNRNPH2 KIF14 MAP4K4 OR10J1 PFKL PPP2R5D RFX5 RRP1B SEC23A SMNDC1 STAT5B TALDO1 TANC2 TLE6 TMEM109 TNFRSF4 ZNF821 ZNF83
